CPC006 OV7 6H-ro 28-1675 ?-160.0
Homo sapiens, Enrichr library LINCS L1000 Chem Pert

Set type: genes differentially expressed after treatment with a drug or compound
Resource: https://clue.io/

Up-regulated or higher (74):
- ADH5 (alcohol dehydrogenase 5 (class III), chi polypeptide)
- ALG8 (ALG8 alpha-1,3-glucosyltransferase)
- AP1S1 (adaptor related protein complex 1 subunit sigma 1)
- AP1S2 (adaptor related protein complex 1 subunit sigma 2)
- ARG2 (arginase 2)
- ARID1A (AT-rich interaction domain 1A)
- ASRGL1 (asparaginase and isoaspartyl peptidase 1)
- ATP6V1E1 (ATPase H+ transporting V1 subunit E1)
- BMP15 (bone morphogenetic protein 15)
- C2CD5 (C2 calcium dependent domain containing 5)
- C5 (complement C5)
- CASKIN2 (CASK interacting protein 2)
- CASP1 (caspase 1)
- CCL25 (C-C motif chemokine ligand 25)
- CD7 (CD7 molecule)
- CEP290 (centrosomal protein 290)
- CH25H (cholesterol 25-hydroxylase)
- CHMP4A (charged multivesicular body protein 4A)
- CHRNG (cholinergic receptor nicotinic gamma subunit)
- CORO1A (coronin 1A)
- CTBP2 (C-terminal binding protein 2)
- CYP2W1 (cytochrome P450 family 2 subfamily W member 1)
- DCAF10 (DDB1 and CUL4 associated factor 10)
- DECR1 (2,4-dienoyl-CoA reductase 1)
- DENND2D (DENN domain containing 2D)
- DR1 (down-regulator of transcription 1)
- DRD2 (dopamine receptor D2)
- DYNC2LI1 (dynein cytoplasmic 2 light intermediate chain 1)
- EHD2 (EH domain containing 2)
- ERBB3 (erb-b2 receptor tyrosine kinase 3)
- ERLIN1 (ER lipid raft associated 1)
- GABBR2 (gamma-aminobutyric acid type B receptor subunit 2)
- GDI2 (GDP dissociation inhibitor 2)
- GEMIN4 (gem nuclear organelle associated protein 4)
- GRID2 (glutamate ionotropic receptor delta type subunit 2)
- GULP1 (GULP PTB domain containing engulfment adaptor 1)
- HEATR1 (HEAT repeat containing 1)
- HSD17B11 (hydroxysteroid 17-beta dehydrogenase 11)
- HSF1 (heat shock transcription factor 1)
- HTT (huntingtin)
- IFNA2 (interferon alpha 2)
- IGFBP1 (insulin like growth factor binding protein 1)
- IL13RA1 (interleukin 13 receptor subunit alpha 1)
- IL22RA1 (interleukin 22 receptor subunit alpha 1)
- IL6ST (interleukin 6 cytokine family signal transducer)
- KIF5C (kinesin family member 5C)
- KLK3 (kallikrein related peptidase 3)
- KXD1 (KxDL motif containing 1)
- MNAT1 (MNAT1 component of CDK activating kinase)
- MRM1 (mitochondrial rRNA methyltransferase 1)
- NOX1 (NADPH oxidase 1)
- NPFFR1 (neuropeptide FF receptor 1)
- NPM1 (nucleophosmin 1)
- NRF1 (nuclear respiratory factor 1)
- NRP2 (neuropilin 2)
- NRSN2 (neurensin 2)
- PID1 (phosphotyrosine interaction domain containing 1)
- PIP4K2C (phosphatidylinositol-5-phosphate 4-kinase type 2 gamma)
- PKP3 (plakophilin 3)
- PLP1 (proteolipid protein 1)
- PLS3 (plastin 3)
- PODNL1 (podocan like 1)
- PTK2B (protein tyrosine kinase 2 beta)
- RAB11FIP2 (RAB11 family interacting protein 2)
- RBM15B (RNA binding motif protein 15B)
- RFC2 (replication factor C subunit 2)
- SKP1 (S-phase kinase associated protein 1)
- SNCA (synuclein alpha)
- TAF1D (TATA-box binding protein associated factor, RNA polymerase I subunit D)
- TMEM161A (transmembrane protein 161A)
- TRAM2 (translocation associated membrane protein 2)
- TRIB3 (tribbles pseudokinase 3)
- TRPM3 (transient receptor potential cation channel subfamily M member 3)
- UBQLN2 (ubiquilin 2)

Down-regulated or lower (59):
- ITGA2B (integrin subunit alpha 2b)
- LHCGR (luteinizing hormone/choriogonadotropin receptor)
- CLTB (clathrin light chain B)
- BABAM2 (BRISC and BRCA1 A complex member 2)
- PPIL2 (peptidylprolyl isomerase like 2)
- EFCAB11 (EF-hand calcium binding domain 11)
- XBP1 (X-box binding protein 1)
- DHRS9 (dehydrogenase/reductase 9)
- COL19A1 (collagen type XIX alpha 1 chain)
- MAPKBP1 (mitogen-activated protein kinase binding protein 1)
- LINC01565 (long independently transcribed non-coding RNA 1565)
- FDFT1 (farnesyl-diphosphate farnesyltransferase 1)
- WASF3 (WASP family member 3)
- ACTR5 (actin related protein 5)
- BBS4 (Bardet-Biedl syndrome 4)
- CA6 (carbonic anhydrase 6)
- EPAS1 (endothelial PAS domain protein 1)
- CA3 (carbonic anhydrase 3)
- AHR (aryl hydrocarbon receptor)
- ABCA6 (ATP binding cassette subfamily A member 6)
- ADAMTS2 (ADAM metallopeptidase with thrombospondin type 1 motif 2)
- OXCT1 (3-oxoacid CoA-transferase 1)
- BNIP3 (BCL2 interacting protein 3)
- ANKRD46 (ankyrin repeat domain 46)
- HOXA11 (homeobox A11)
- CD44 (CD44 molecule (IN blood group))
- FBLN2 (fibulin 2)
- ADAP1 (ArfGAP with dual PH domains 1)
- ITCH (itchy E3 ubiquitin protein ligase)
- CD8B (CD8 subunit beta)
- CCL8 (C-C motif chemokine ligand 8)
- C2orf72 (chromosome 2 open reading frame 72)
- COPE (coat protein complex I subunit epsilon)
- SCP2 (sterol carrier protein 2)
- EIF1AX (eukaryotic translation initiation factor 1A X-linked)
- ABCA5 (ATP binding cassette subfamily A member 5)
- GAPDH (glyceraldehyde-3-phosphate dehydrogenase)
- GRIN1 (glutamate ionotropic receptor NMDA type subunit 1)
- GMDS (GDP-mannose 4,6-dehydratase)
- FBXO24 (F-box protein 24)
- ADAM17 (ADAM metallopeptidase domain 17)
- NMRK1 (nicotinamide riboside kinase 1)
- TBP (TATA-box binding protein)
- ACTB (actin beta)
- CACTIN (cactin, spliceosome C complex subunit)
- AHNAK (AHNAK nucleoprotein)
- ASIC2 (acid sensing ion channel subunit 2)
- CFAP45 (cilia and flagella associated protein 45)
- DUSP7 (dual specificity phosphatase 7)
- NUDT21 (nudix hydrolase 21)
- LYRM1 (LYR motif containing 1)
- CENPM (centromere protein M)
- EPHA3 (EPH receptor A3)
- PPP2R5A (protein phosphatase 2 regulatory subunit B'alpha)
- FRS2 (fibroblast growth factor receptor substrate 2)
- HCG4 (HLA complex group 4)
- COLGALT2 (collagen beta(1-O)galactosyltransferase 2)
- CACNA1C (calcium voltage-gated channel subunit alpha1 C)
- CELF2 (CUGBP Elav-like family member 2)
